Gene list: Mapping Allelome Tissue-Specific Allelic GSE75957 32
Species: Mus musculus
Database: Enrichr library RNAseq Automatic GEO Signatures Mouse
Study: GSE75957
Set type: genes differentially expressed between conditions of a GEO RNA-seq study

Up-regulated or higher (250):
1110002E22Rik Abcc9 AC152063.15 Acsl1 Actn2 Agl Ahnak Ak1 Akap6 Aldoa Amotl1 Ank2 Ankrd23 Antxr1 Antxr2 Anxa6 Aqp1 Armcx3 Asph Aspn Atp1a2 Atp2a1 Atp5mf Atp5mj Atp5pd
AW551984 Bcam Bin1 Boc Btbd1 Cacna1s Cacna2d1 Camk2b Capn6 Cask Casq1 Cav1 Cavin4 Ccdc107 Ccng1 Cd44 Cdh13 Cdon Celf2 Cfl2 Chrnb1 Ckm Cmya5 Col14a1 Col4a5
Col5a2 Col6a1 Col6a2 Cop1 Coq8a Cox7a1 Cox7b Cped1 Creb5 Ctsc Dcn Deptor Des Dmd Dmpk Dnajb4 Dock10 Dpysl2 Dpysl3 Dsel Ehbp1l1 Emp1 Eno3 Fat2 Fat4
Fbn1 Fbn2 Fem1a Fhl1 Fibin Fitm2 Flnc Frem2 Fry Fstl1 Fundc2 Fyco1 Gas6 Gas7 Gask1b Gatm Gm10053 Cycs Gm21769 Golim4 Gprasp1 Gprc5b Grip2 Hmcn1 Hmcn2 Ide
Idh3a Igdcc4 Igsf1 Igsf10 Inpp4b Irf6 Irs1 Itih5 Kif1b Klhl23 Klhl31 Klhl7 Krt14 Lama2 Ldb3 Limch1 Lmo7 Lpl Lrp4 Lrrc39 Ltbp1 Lynx1 Map3k20 Matn2 Mbnl1
Mdh1 Mef2c Mfap3l Mlf1 Mmp2 Mpdz Msi2 mt-Atp8 mt-Nd3 Mtrnr2l7 Myh4 Myh8 Mylpf Myom1 Myom2 Myom3 Mypn Nbea Ncapd2 Ndrg2 Ndufs1 Neb Nebl Nedd4 Nexn
Nf1 Nfib Nipsnap2 Nnt Nr1d2 Nrap Nrep Ntrk2 Ogn Pam Pbx1 Pcdh18 Pde4dip Pdha1 Pdk4 Pdp1 Pdzrn3 Perp Pfkm Phtf2 Pitpnc1 Pkia Plce1 Postn Ppp1r12b
Ppp1r3c Prkaa2 Pkd2 Prrx1 Prss23 Ptbp2 Pygm Rabgap1l Rbms3 Retreg1 Rev3l Rhobtb3 Rhoq Rnf217 Robo1 Robo2 Rpl37 Rragd Rtn2 Ryr1 Sacs Schip1 Sdhb Sema3c Shisa2
Slc12a2 Slc25a4 Smpx Sox6 Sptb Srl Ssbp2 Sspn Stag2 Stbd1 Sucla2 Svil Syne1 Synm Synpo2 Tceal7 Tceal8 Tcf4 Tet2 Thbs3 Tln2 Tm6sf1 Tmem38a Tmem65 Tmod1
Tmtc1 Tnni2 Tnnt3 Tpm1 Tpm2 Traf5 Trim2 Trps1 Tspan12 Tspan13 Ttc3 Ttn Txlnb Uqcr11 Usp13 Usp28 Vim Vps13d Xirp1 Zbtb20 Zeb2 Zfp101 Zfp266 Zfyve9

Down-regulated or lower (250):
Pakap, Cds1, Thbd, Arl6ip1, Baz2a, Prrc2a, Arhgef6, Lgals9, Arhgap23, Plekha6, Slc7a5, Gigyf2, Arhgef1, Ddr1, Clip2, Rflnb, Podxl, Ube2z, Gm2a, Ctsa, Ehd1, Slc16a1, Slc40a1, Itga5, Morc4,
Rbbp7, Pde10a, Arhgap31, Maoa, Bbx, Vat1, Fscn1, Rnf44, Hmgn2, Tfap2c, Gns, Cdh3, Nectin2, Cdh5, Nucleolin, Calr, Ripor1, Actn4, Brd4, Acaa1a, Phlpp2, Rlim, Tmem150a, Arid3a, Dlgap4,
Poldip3, Slc38a4, Obsl1, Vmp1, Spen, Odc1, Psap, Sri, Rxra, Gpr137b, Mbnl3, Polg, Pex5, Limd2, Slc38a1, Stard8, Nid2, Zbtb10, Jade3, Plxnb1, Tmbim6, Itga3, Ldhb, Erlin2, Epas1,
Sema4d, Gprc5c, Ass1, Cmtm4, Ankrd13a, Tinagl1, Tnfaip2, Ctnna1, Adgrf5, Slc7a1, Rnd2, Bcar3, Ets2, Slc13a4, Nabp1, Brpf3, Afap1, Maged1, Otud5, Ubap2, Shisa5, Mapre2, Hbb-bs, Creb3, Phf13,
Gjb2, Hsd17b11, Hnrnpa2b1, Las1l, Anxa4, Pbx2, Dock5, Ap2a2, Zfp655, Gnb1, Slc45a4, Hsd17b2, Cul4b, Fbxw8, Tnrc18, Ctr9, Parp4, Dnaja1, Dynll2, Arhgef5, Ubb, Map4k4, N4bp2, Inf2, Pcbp1,
Vasp, Bcap31, Wnk3, Aprt, Mta3, Jade1, Brd3, Adgrg6, Nid1, Stxbp2, Slc30a1, Pdlim1, Atp11a, Ctdspl, Anp32b, Khnyn, Gm8797, Esam, Amot, Mgat4b, Snx9, Ezr, Bsg, Arpc2, Uba6,
Zfand2a, Cdh1, Prkcsh, Arpc1b, Unc119b, Tpcn1, Iqsec1, Actg1, Gnai2, Sdc1, Phf8, Cyb5r3, Cd164, Slc38a6, Rybp, Plbd1, Tgm2, Zwint, Adgrg1, Gm11410, Fkbp1a, Hbb-bt, Bcar1, Btg2, Dsg2,
Trim41, Aamp, Lasp1, Klf13, Kat7, Sfmbt2, Slc6a6, Trim25, Marcksl1, Hic2, Aplp2, Flnb, Lzts2, Csnk1d, Eif1a, Cd63, Plvap, Myo1c, Wwc2, Ube2o, E2f8, Mtmr4, C2cd2, Afap1l2, Rnf4,
Kazn, Tagln2, Rbms2, Helz, Rrbp1, Bclaf3, Myh9, Ero1a, Kdm1b, Basp1, Natd1, Tfrc, Septin9, Slc16a3, Hsd17b4, Zxdc, Tbrg1, Bahd1, Sin3b, Anapc2, Dlg5, Peg10, Ube2h, Plekhg2, Furin,
Rpl10, Mvp, Tns3, Lepr, Cap1, Arf2, Plekha7, Ndrg1, Fbxl19, Glmp, Hsp90aa1, Fam120a, Rps6ka1, Slc2a1, Tmem37, Src, Adcy7, Akt1, Pip4k2c, Noct, Hba-a1, Oaf, Atxn10, Cald1, Slc3a2
